Gene set: tacrolimus-284
Species: Homo sapiens
Database: Harmonizome dataset CMAP Signatures of Differentially Expressed Genes for Small Molecules
Set type: small molecule perturbation
Association: gene-small molecule associations by differential expression of gene following small molecule perturbation
Measurement: gene expression by microarray

Increased expression (100):
- SH3BP2 (SH3 domain binding protein 2)
- TRAF2 (TNF receptor associated factor 2)
- GRAMD2B (GRAM domain containing 2B)
- FOXRED2 (FAD dependent oxidoreductase domain containing 2)
- ABR (ABR activator of RhoGEF and GTPase)
- PHKA2 (phosphorylase kinase regulatory subunit alpha 2)
- SCIN (scinderin)
- SGSH (N-sulfoglucosamine sulfohydrolase)
- C2CD2L (C2CD2 like)
- PCOTH (prostate and testis expressed opposite C1QTNF9B and MIPEP)
- PGP (phosphoglycolate phosphatase)
- IGF2R (insulin like growth factor 2 receptor)
- MARK2 (microtubule affinity regulating kinase 2)
- JMJD4 (jumonji domain containing 4)
- PRRC2A (proline rich coiled-coil 2A)
- BRD2 (bromodomain containing 2)
- TCF3 (transcription factor 3)
- CACNA1H (calcium voltage-gated channel subunit alpha1 H)
- SBNO2 (strawberry notch homolog 2)
- MZF1 (myeloid zinc finger 1)
- RNF185 (ring finger protein 185)
- CLCN7 (Cl-/H+ antiporter 7)
- TRAF3 (TNF receptor associated factor 3)
- TNKS2 (tankyrase 2)
- SPTLC2 (serine palmitoyltransferase long chain base subunit 2)
- TTLL4 (tubulin tyrosine ligase like 4)
- RUSF1 (RUS family member 1)
- RPUSD2 (RNA pseudouridine synthase domain containing 2)
- ATG13 (autophagy related 13)
- NUP210 (nucleoporin 210)
- TNFRSF10B (TNF receptor superfamily member 10b)
- PPP1R10 (protein phosphatase 1 regulatory subunit 10)
- GLYR1 (glyoxylate reductase 1 homolog)
- IGHG1 (immunoglobulin heavy constant gamma 1 (G1m marker))
- HLA-E (major histocompatibility complex, class I, E)
- GRINA (glutamate ionotropic receptor NMDA type subunit associated protein 1)
- TM7SF3 (transmembrane 7 superfamily member 3)
- DST (dystonin)
- ADGRG1 (adhesion G protein-coupled receptor G1)
- TRIO (trio Rho guanine nucleotide exchange factor)
- CPTP (ceramide-1-phosphate transfer protein)
- SUPT6H (SPT6 homolog, histone chaperone and transcription elongation factor)
- PLCD1 (phospholipase C delta 1)
- NPR2 (natriuretic peptide receptor 2)
- FCMR (Fc mu receptor)
- SSX2IP (SSX family member 2 interacting protein)
- RAMP1 (receptor activity modifying protein 1)
- SMAD3 (SMAD family member 3)
- ZNF580 (zinc finger protein 580)
- KCTD13 (potassium channel tetramerization domain containing 13)
- NOD1 (nucleotide binding oligomerization domain containing 1)
- ING1 (inhibitor of growth family member 1)
- ASTE1 (asteroid structure-specific endonuclease 1)
- NAGA (alpha-N-acetylgalactosaminidase)
- RARA (retinoic acid receptor alpha)
- SPG7 (SPG7 matrix AAA peptidase subunit, paraplegin)
- PSME3IP1 (proteasome activator subunit 3 interacting protein 1)
- PTPA (protein phosphatase 2 phosphatase activator)
- AGRN (agrin)
- FKBP8 (FKBP prolyl isomerase 8)
- PIK3R3 (phosphoinositide-3-kinase regulatory subunit 3)
- DAXX (death domain associated protein)
- CALM3 (calmodulin 3)
- VPS39 (VPS39 subunit of HOPS complex)
- PBX1 (PBX homeobox 1)
- PILRB (paired immunoglobin like type 2 receptor beta)
- PXN (paxillin)
- NBEAL2 (neurobeachin like 2)
- CPD (carboxypeptidase D)
- VAV2 (vav guanine nucleotide exchange factor 2)
- PRKCD (protein kinase C delta)
- AXIN1 (axin 1)
- TRMT2A (tRNA methyltransferase 2A)
- LUZP1 (leucine zipper protein 1)
- CALU (calumenin)
- MBD1 (methyl-CpG binding domain protein 1)
- ZFP36L2 (ZFP36 like 2 zinc finger CCCH-type)
- ZFP36L1 (ZFP36 like 1 zinc finger CCCH-type)
- BICD2 (BICD cargo adaptor 2)
- CALR (calreticulin)
- TRAPPC12 (trafficking protein particle complex subunit 12)
- GDPD5 (glycerophosphodiester phosphodiesterase domain containing 5)
- NUDT4 (nudix hydrolase 4)
- KIR2DL3 (killer cell immunoglobulin like receptor, two Ig domains and long cytoplasmic tail 3)
- TRMO (tRNA methyltransferase O)
- FAHD2A (fumarylacetoacetate hydrolase domain containing 2A)
- GADD45A (growth arrest and DNA damage inducible alpha)
- ZNF408 (zinc finger protein 408)
- UBE4B (ubiquitination factor E4B)
- ARHGDIA (Rho GDP dissociation inhibitor alpha)
- PCSK7 (proprotein convertase subtilisin/kexin type 7)
- DHPS (deoxyhypusine synthase)
- NXT2 (nuclear transport factor 2 like export factor 2)
- ARNT (aryl hydrocarbon receptor nuclear translocator)
- BTBD2 (BTB domain containing 2)
- ATP2A3 (ATPase sarcoplasmic/endoplasmic reticulum Ca2+ transporting 3)
- ZBED1 (zinc finger BED-type containing 1)
- COBL (cordon-bleu WH2 repeat protein)
- CDK10 (cyclin dependent kinase 10)
- PHOX2A (paired like homeobox 2A)

Decreased expression (96):
ACKR5 ADAM30 ALX3 AMN APPL1 ARHGAP24 ATF3 ATP8B1 BATF3 BBOF1 BGLAP BTF3P12 CAV3 CD3D CDK5RAP2 CGREF1 CHD2 CPN2 CRYAB CRYBB2P1 CTNNA3 DGCR11 DMTN DYSF ELAPOR1
FKBP6 FLJ11710 GDF10 GP1BA GPR35 GREB1L GTF2H3 H4C11 H4C5 HLA-DQB2 HSD17B3 IFI6 IFIT3 INE1 JMJD1C KCNMB4 KIR2DL5A KLK5 KRT23 KRT8P12 LEFTY2 LINC00574 LINC03124 LMTK1 LSM1
MAGOHB MYL3 MYOC NDUFA1 NEUROD4 NEUROD6 NIP7 NLRX1 NMNAT2 NPFFR1 ONECUT2 OR3A3 PAQR6 PARM1 PGC PLA2G2F PLCG2 PNOC PNPLA6 POTEKP PRAME PREX2 PRKG2 PSAT1 RCVRN
RGP1 ROBO4 RPL10L RPL39L S100A1 SLC4A5 SLC66A1 SLC6A13 SNTA1 SPON2 STAT5A STMN4 SULT1B1 TASL TMA7 TTTY15 TUBA4A VENTX WNT16 WNT7A ZNF124
